CPC006 PC3 6H-BRD-K56343971-10.0
Homo sapiens, Enrichr library LINCS L1000 Chem Pert

Set type: genes differentially expressed after treatment with a drug or compound
Resource: https://clue.io/

Up-regulated or higher (43):
FOXRED2, THAP11, ZNF783, AP2S1, ZNHIT6, PRSS23, LMF2, NOS3, SNCA, ADCY2, ITGA4, ZNF787, KIAA0319L, SLC27A3, ASRGL1, COL8A2, CPA4, ZNHIT3, JUN, CHML, PSMB5, CTNNAL1, GMFB, MAIP1, NEUROG3,
ZNF79, KLF9, FAM13B, CDH3, DYNC2LI1, PTGES, IGF2BP2, GRID2, UBE2C, IGF1R, CBLL1, ADH5, MSX1, ECPAS, DCAF10, CYP51A1, CEP76, ZNHIT2

Down-regulated or lower (21):
HROB, KNG1, CDK13, CDO1, CADM4, PHGDH, GNAS, NPR2, GPR88, TUBB6, ABHD2, DYNC1LI1, APOE, CNTLN, GP2, GJD2, DNAJC1, CNIH1, IARS2, ANKRD36BP2, VPS26C
